Organism: Homo sapiens
Source: Enrichr library LINCS L1000 Chem Pert
Set type: genes differentially expressed after treatment with a drug or compound
Resource: https://clue.io/

Up-regulated or higher (54):
TRAPPC6A, AKTIP, DEXI, HLA-F-AS1, PTPN12, CMAS, DYNLL1, WWC2, CCT8L2, NFIB, CRBN, AKT3, ZWINT, PCGF2, PLS1, FAM184A, AMDHD2, ICAM1, SORBS3, GMFB, ARHGDIA, ARID5B, RASA1, EDEM3, CD8B,
FRMD8, PSMD9, CCDC144A, ADRA2A, BCAT1, CTSS, ITPR1, CD93, EPS15, DMPK, ADA, USP14, AAGAB, DDIT4, CCKAR, CLEC16A, FERMT2, ATP11B, C1QA, BMAL1, INVS, CYLD, TRAPPC11, NRP1, ISG20L2,
RRN3, AURKA, ZXDC, ZWILCH

Down-regulated or lower (33):
- GYG2 (glycogenin 2)
- ASAP3 (ArfGAP with SH3 domain, ankyrin repeat and PH domain 3)
- LINC01565 (long independently transcribed non-coding RNA 1565)
- SMNDC1 (survival motor neuron domain containing 1)
- CRK (CRK proto-oncogene, adaptor protein)
- AKT1 (AKT serine/threonine kinase 1)
- PLEKHH3 (pleckstrin homology, MyTH4 and FERM domain containing H3)
- BSPRY (B-box and SPRY domain containing)
- MELK (maternal embryonic leucine zipper kinase)
- SIKE1 (suppressor of IKBKE 1)
- ICAM3 (intercellular adhesion molecule 3)
- RPL39L (ribosomal protein L39 like)
- CRISP3 (cysteine rich secretory protein 3)
- RREB1 (ras responsive element binding protein 1)
- CTTN (cortactin)
- NPM1 (nucleophosmin 1)
- CDKN2D (cyclin dependent kinase inhibitor 2D)
- PLXNA1 (plexin A1)
- KRT4 (keratin 4)
- PSMG1 (proteasome assembly chaperone 1)
- MACF1 (microtubule actin crosslinking factor 1)
- GM2A (ganglioside GM2 activator)
- ATP5PF (ATP synthase peripheral stalk subunit F6)
- SESN1 (sestrin 1)
- RBM6 (RNA binding motif protein 6)
- CREBL2 (cAMP responsive element binding protein like 2)
- SPTAN1 (spectrin alpha, non-erythrocytic 1)
- CCL5 (C-C motif chemokine ligand 5)
- UBE3C (ubiquitin protein ligase E3C)
- INAVA (innate immunity activator)
- ZNF148 (zinc finger protein 148)
- AKR1C1 (aldo-keto reductase family 1 member C1)
- FKBP4 (FKBP prolyl isomerase 4)

Gene set: CPC014 VCAP 6H-pz0005-10.0
